BNC2 SIRNA BT549 HUMAN GSE79586 RNASEQ UP
Homo sapiens, ChEA3 benchmark signatures

Content: genes that go up after a single transcription factor is knocked out, knocked down or overexpressed (GEO study)

Genes (394):
ACO2, ACTR1A, ACTR2, AGO2, AHCTF1, AHNAK, AHSA1, ALDOA, ANKRD52, ANLN, ANP32A, ANP32E, ANXA2, ANXA5, ANXA6, AP1G1, AP2M1, APEX1, APLP2, ARF3, ARF6, ARFGEF1, ARHGAP11A, ARHGEF10, ARL6IP1,
ARMC1, ASPM, ATAD2, ATP13A3, ATP2A2, ATP2B1, ATP5F1A, ATP5F1E, ATP5PB, ATP6AP1, ATP6V1C1, ATP6V1G1, AURKA, AVL9, BAG6, BANF1, BCAP31, BIRC5, BNIP3L, BRK1, BUB1, CACYBP, CALM1, CALM2, CALM3,
CAND1, CANX, CAPN2, CAPZA1, CAPZB, CBFB, CBX3, CCDC117, CCNB1, CCND1, CCNI, CCT2, CCT3, CCT4, CCT6A, CCT7, CCT8, CD164, CDC20, CDC42, CDCA2, CDK12, CDKN2C, CENPE, CENPF,
CEP170, CEP55, CGGBP1, CHST3, CKAP2, CKAP5, CKB, CKS1B, CLIC1, CLTC, CNOT7, COL6A1, COX6C, CRABP2, CRK, CSDE1, CSE1L, CTNNB1, CYP1B1, DARS2, DBN1, DDX3X, DEPDC1, DICER1, DNAJA1,
DNAJB1, DNAJC5, DSP, DYNLL1, ECE1, ECT2, EEF1D, EFR3A, EIF3E, EIF3H, EIF4A1, EIF4G1, EIF4G2, EIF4H, EIF5A, ELOC, ELOVL5, ENO1, ENTPD6, EPHB4, ERH, ERRFI1, EXOC5, FAM91A1, FBLN2,
FGFR1, FKBP1A, FNDC3A, FOXM1, FTH1, FXR1, G3BP2, GABARAP, GAPDH, GDI1, GHITM, GNB2, GNG11, GOLGA4, GPAT4, GPSM2, GPX4, GRN, GTF2I, H2AZ2, H3-3A, H3-3B, HIPK3, HJURP, HMGB1,
HMGB2, HMGN2, HMMR, HNRNPA2B1, HNRNPA3, HNRNPC, HNRNPF, HNRNPK, HNRNPL, HSBP1, HSP90AA1, HSP90AB1, HSPA1A, HSPA4, HSPA8, HSPA9, HSPD1, HSPE1, HSPH1, ILF2, INA, ITGA5, JPT1, KCTD20, KDM1A,
KDM5B, KIF11, KIF14, KIF20A, KIF5B, KIFC1, KPNA1, KPNA2, KPNA3, LAMP2, LAPTM4A, LARP1, LBR, LDHA, LDHB, LDLR, LEPROTL1, LMNA, LMNB1, MAP1B, MAPK6, MAPRE1, MCFD2, MCM4, MDH1,
MEF2A, MFN2, MICB, MKI67, MORF4L1, MORF4L2, MSL1, MT-ND2, MT-ND3, MTDH, MXRA5, MYBL1, NCAPG2, NEMP1, NIBAN2, NOTCH2, NOTCH3, NPM1, NPPC, NQO1, NT5E, NUCKS1, NUDC, NUP155, NUP58,
NUSAP1, OAZ1, PAFAH1B1, PAFAH1B2, PANK3, PARK7, PBK, PCBP1, PCBP2, PEDS1, PEG10, PFN1, PGAM4, PGK1, PHLDA1, PHTF2, PIMREG, PKM, PLEKHB2, PLIN3, PLK1, PLPPR3, PNRC2, POLR1G, POMT1,
PPIA, PPP2CB, PPP4R2, PPP6C, PRC1, PRKAR1A, PRPF3, PRPF6, PRPF8, PRRC2B, PSMA2, PSMA4, PSMB2, PSMB7, PSMD2, PSMD3, PTGES3, PTMA, PTOV1, PTP4A2, PTTG1, PTTG1IP, PUF60, PYGB, RAB7A,
RACGAP1, RAD21, RAN, RANGAP1, RB1CC1, RBBP4, RDX, RER1, RETREG2, RNF38, RPL18A, RPL19, RPL22, RPL30, RPL5, RPL7A, RPS20, RPS7, RRAGA, RRM2, RSPO2, RTN4, RUVBL2, S100A10, S100A11,
SACK1D, SARAF, SEMA3C, SEMA4B, SEPTIN7, SERBP1, SERINC1, SERINC3, SF3B1, SIX1, SLC25A37, SLC25A5, SLC39A1, SLC52A2, SLC71A2, SMC4, SNRNP200, SPAG5, SPON2, SPTBN1, SRP9, SSR2, SSRP1, STAT3, STAU1,
STC1, STMN1, STMN3, SUB1, SUN1, SUPT16H, SURF4, SYNCRIP, SYPL1, SZRD1, TAX1BP3, TCP1, TIMP2, TLE5, TM9SF3, TMBIM6, TMED5, TMPO, TMSB10, TMSB4X, TNC, TNPO1, TNRC6A, TOMM20, TOP2A,
TPD52L2, TPI1, TPRG1L, TPT1, TPX2, TRAM1, TSPO, TUBA1B, TUBA1C, TUBB2A, TUBB4B, TYMS, U2AF2, UBA1, UBB, UBC, UBE2C, UBE2D3, UBE2G1, UBE2R2, UBE2V1, UBE3C, UBN1, UBQLN1, UBR4,
UBR5, UHMK1, UQCRFS1, VAMP3, VCP, VDAC1, VIM, VIRMA, WDR82P1, WNK1, XPO1, XRCC6, YBX1, YWHAB, YWHAE, YWHAQ, ZDHHC18, ZFP91, ZNF217
